CPC004 HCC515 24H-selamectin-10.0
Homo sapiens, Enrichr library LINCS L1000 Chem Pert

Set type: genes differentially expressed after treatment with a drug or compound
Resource: https://clue.io/

Up-regulated or higher (108):
APMAP, RAP1GAP, CBLL1, NFATC3, SDHAF3, DCAF10, CREB1, NRP2, GTF2H2B, BCR, FBXO11, BMP7, POLD4, ERLIN1, ATXN10, FOXI1, CERS4, RPA2, C5, VWA7, ARHGEF3, CDHR1, PKP3, CTSS, COL1A1,
ZNF329, FSCN1, CCL25, TRIM13, BTF3P11, ATP6V0E1, FGF21, CCDC22, ASRGL1, HNRNPH2, ADCYAP1, CLASP2, CAV2, ANGPT2, CAV3, HLF, CDC14B, MPIG6B, MAIP1, DPM2, ELP4, PAX4, CPD, DRD2, PTK2B,
EIF3J, ITPK1, PRKAG2, MLN, CLOCK, FBXO9, CACNA2D3, AGO2, ERAP1, CFH, ADRA1A, PAIP1, ELAVL1, ALOX5AP, PLCE1, ESR1, ST6GAL1, POLE2, CDH3, CEP76, CRBN, ITGA8, DOCK6, DHRS7, SLC27A3,
DAZAP2, CCKAR, AKR1C2, HTR5A, IL15, CCNA2, WSB1, THAP11, COL8A2, DAPK1, EPB41L3, JUN, DTL, ACAA2, SYK, EI24, ADCY2, MAP2K3, ENPP1, GRM7, ETV2, STK10, KCNMA1, CGGBP1, GTSE1,
DNMT3L, APEH, ALMS1, FRS2, HSD17B11, TBC1D1, VIPAS39, CDK4

Down-regulated or lower (237):
GNB3, CD84, ASNS, ART3, ADGRE3, DDX27, PAFAH1B3, APAF1, ACOT13, ARFGEF2, CHST3, HPCA, H2AC6, AURKA, COCH, CASP7, LSR, CXCL1, PTPRF, ANKRD2, GML, ADGRB3, ELOVL5, C22orf46P, H2BC5,
FXYD3, ARL1, FRAT2, CRISP3, CDKL5, FUT2, CALU, FUBP1, DEGS1, ARMCX5, CDC42EP3, ARL2, H2AC4, DAXX, COX5B, KHDC4, MBTPS1, PPID, CDKL3, BCL2, CAD, DCAKD, TGFBR2, CCNK, ADCY2,
ADCK2, FRAT1, BAD, ALOX12B, ANKHD1, IKBKE, AKR1C1, CES3, ATP6AP2, SATB1, BABAM2, PUF60, CDHR5, APPBP2, PPWD1, HBB, CALR, CHD9, FERMT2, RPL39L, AAK1, JMJD6, GPD2, EIF4EBP1, BTBD7,
CCDC33, CETP, BICD2, PIGF, ATP6V1D, CACNG2, ADRB2, ANXA3, ARSB, AMBRA1, CD68, RNMT, PDE4DIP, ACTR5, GUCY1A2, ABHD2, EED, GK, FGF18, ZC2HC1C, BACH1, PSME2, LINC01565, ADAM5, COPE,
HROB, NRP1, ADAMTS9, ADCY1, ELMO1, AGGF1, PPP1R13B, BCL6, ISL1, CRB1, HAX1, API5, DSCC1, HOXC4, GTF2A1, ADGRA2, CAPNS1, ESRP2, GABRG2, CNIH1, DYNC1H1, CDH18, ASXL2, AP4S1, BCAT1,
HAMP, PCMT1, ALAD, GDF2, ARHGEF10, SLC37A4, COL10A1, FLAD1, EGFR, PTK2, BTN3A1, XBP1, COL5A1, HAL, AMD1, ALOX5, TIMM17B, APOA1, LRRC41, EPB41L1, IL1B, CACNG1, C7, APRT, RAB31,
AMH, ZNF862, ATP6V0A1, GPATCH3, H2AC8, DNAJC1, BICC1, CYP2C9, CLTC, MTNR1B, GNAS, DBN1, DOT1L, PTPRC, CCDC40, ARHGAP26, DDOST, HNRNPC, FAM215A, CLDN9, ARHGDIB, CADM4, COL4A6, GMIP, ADAMTS7,
FGFR2, SACK1E, ACTB, APP, POP4, ARAP3, FAM13A, TSLIG2, ACRV1, RPN1, GTF2E2, ANXA5, ASB1, CDC16, ALOX12, HLA-DMA, AOAH, TFDP1, ACSBG1, ATP8B4, CHRNA4, ATP5MJ, CIAO3, ANKLE2, CRK,
CAPRIN1, ATP5PB, EPHB1, ARMC8, GUCA2B, FOLH1, DKC1, GFI1B, CENPA, GAS7, ANKRD12, LAGE3, NENF, CD86, FBXW4P1, C8A, ARF6, OXCT1, ASTN1, CLOCK, FOXJ3, FBXO11, MAPKAPK5, ASGR1, TUBB6,
CD47, LINC00574, GTPBP4, ACTA1, STAT5B, TRAM2, DSN1, AEBP1, CNOT4, FLJ11292, GPX7, EGFL6
